# Doxorubicin (hydrochloride)_BT-474

Organism: Homo sapiens
Source: Harmonizome dataset Tahoe Therapeutics Tahoe 100M Perturbation Atlas
Set type: drug perturbation
Association: gene-drug perturbation associations by differential expression of gene following drug perturbation
Measurement: gene expression by RNA-seq

Doxorubicin (hydrochloride) perturbation in BT-474 cell line (Tahoe Therapeutics)

Increased expression (100):
- NCOA3 (nuclear receptor coactivator 3)
- MDM2 (MDM2 proto-oncogene)
- FBXL20 (F-box and leucine rich repeat protein 20)
- GRB10 (growth factor receptor bound protein 10)
- ELOVL5 (ELOVL fatty acid elongase 5)
- CCNL1 (cyclin L1)
- SMAD3 (SMAD family member 3)
- PPP6R3 (protein phosphatase 6 regulatory subunit 3)
- PPM1D (protein phosphatase, Mg2+/Mn2+ dependent 1D)
- FAM168A (family with sequence similarity 168 member A)
- ABTB2 (ankyrin repeat and BTB domain containing 2)
- CNOT1 (CCR4-NOT transcription complex subunit 1)
- SHANK2 (SH3 and multiple ankyrin repeat domains 2)
- TRAPPC9 (trafficking protein particle complex subunit 9)
- LARGE1 (LARGE xylosyl- and glucuronyltransferase 1)
- VMP1 (vacuole membrane protein 1)
- SMG1 (SMG1 nonsense mediated mRNA decay associated PI3K related kinase)
- HIVEP2 (HIVEP zinc finger 2)
- EXT1 (exostosin glycosyltransferase 1)
- UNC13B (unc-13 homolog B)
- MCL1 (MCL1 apoptosis regulator, BCL2 family member)
- POLR2A (RNA polymerase II subunit A)
- AHCTF1 (AT-hook containing transcription factor 1)
- KAZN (kazrin, periplakin interacting protein)
- ACSL3 (acyl-CoA synthetase long chain family member 3)
- HELZ (helicase with zinc finger)
- EZH2 (enhancer of zeste 2 polycomb repressive complex 2 subunit)
- KDM6A (lysine demethylase 6A)
- DENND1A (DENN domain containing 1A)
- ZSWIM6 (zinc finger SWIM-type containing 6)
- HSPA8 (heat shock protein family A (Hsp70) member 8)
- ARHGAP26 (Rho GTPase activating protein 26)
- SOD2 (superoxide dismutase 2)
- IGF1R (insulin like growth factor 1 receptor)
- CEMIP2 (cell migration inducing hyaluronidase 2)
- GSDMB (gasdermin B)
- PMEPA1 (prostate transmembrane protein, androgen induced 1)
- EPHA4 (EPH receptor A4)
- YAP1 (Yes1 associated transcriptional regulator)
- MYO10 (myosin X)
- ICAM1 (intercellular adhesion molecule 1)
- FNDC3B (fibronectin type III domain containing 3B)
- SUSD6 (sushi domain containing 6)
- TEAD1 (TEA domain transcription factor 1)
- PTPN1 (protein tyrosine phosphatase non-receptor type 1)
- MAD1L1 (mitotic arrest deficient 1 like 1)
- DIP2C (DIP2 acetate--CoA ligase C (putative))
- RELT (RELT TNF receptor)
- BCAS3 (BCAS3 microtubule associated cell migration factor)
- PRRC2A (proline rich coiled-coil 2A)
- EGLN3 (egl-9 family hypoxia inducible factor 3)
- DYRK1A (dual specificity tyrosine phosphorylation regulated kinase 1A)
- MSI2 (musashi RNA binding protein 2)
- NEK7 (NIMA related kinase 7)
- NOS1AP (nitric oxide synthase 1 adaptor protein)
- TNFRSF10B (TNF receptor superfamily member 10b)
- NCOA7 (nuclear receptor coactivator 7)
- KDM3A (lysine demethylase 3A)
- FNBP1L (formin binding protein 1 like)
- WWOX (WW domain containing oxidoreductase)
- RERE (arginine-glutamic acid dipeptide repeats)
- MICAL2 (microtubule associated monooxygenase, calponin and LIM domain containing 2)
- GSE1 (Gse1 coiled-coil protein)
- STAT3 (signal transducer and activator of transcription 3)
- SPTAN1 (spectrin alpha, non-erythrocytic 1)
- RBM4 (RNA binding motif protein 4)
- IMMP2L (inner mitochondrial membrane peptidase subunit 2)
- JARID2 (jumonji and AT-rich interaction domain containing 2)
- PARD3B (par-3 family cell polarity regulator beta)
- B4GALT5 (beta-1,4-galactosyltransferase 5)
- VAV2 (vav guanine nucleotide exchange factor 2)
- GPHN (gephyrin)
- CAMTA1 (calmodulin binding transcription activator 1)
- MBNL2 (muscleblind like splicing regulator 2)
- PTPRG (protein tyrosine phosphatase receptor type G)
- OLA1 (Obg like ATPase 1)
- NDUFAF6 (NADH:ubiquinone oxidoreductase complex assembly factor 6)
- LRRC1 (leucine rich repeat containing 1)
- STOM (stomatin)
- TUFT1 (tuftelin 1)
- PIAS2 (protein inhibitor of activated STAT 2)
- EXOC4 (exocyst complex component 4)
- TFRC (transferrin receptor)
- TIGAR (TP53 induced glycolysis regulatory phosphatase)
- BTAF1 (B-TFIID TATA-box binding protein associated factor 1)
- YWHAQ (tyrosine 3-monooxygenase/tryptophan 5-monooxygenase activation protein theta)
- UBAP2 (ubiquitin associated protein 2)
- NPLOC4 (NPL4 homolog, ubiquitin recognition factor)
- VIPR2 (vasoactive intestinal peptide receptor 2)
- ORMDL3 (ORMDL sphingolipid biosynthesis regulator 3)
- SETX (senataxin)
- DNAJB6 (DnaJ heat shock protein family (Hsp40) member B6)
- FOXN3 (forkhead box N3)
- POLA1 (DNA polymerase alpha 1, catalytic subunit)
- DENND5A (DENN domain containing 5A)
- HNRNPC (heterogeneous nuclear ribonucleoprotein C)
- DNHD1 (dynein heavy chain domain 1)
- MTMR4 (myotubularin related protein 4)
- PPP1R9B (protein phosphatase 1 regulatory subunit 9B)
- LRP6 (LDL receptor related protein 6)

Decreased expression (100):
- RPL23 (ribosomal protein L23)
- RPL19 (ribosomal protein L19)
- ZMYND8 (zinc finger MYND-type containing 8)
- PTMA (prothymosin alpha)
- GAPDH (glyceraldehyde-3-phosphate dehydrogenase)
- CATSPERB (catsper channel auxiliary subunit beta)
- YWHAB (tyrosine 3-monooxygenase/tryptophan 5-monooxygenase activation protein beta)
- ACACA (acetyl-CoA carboxylase alpha)
- SCD (stearoyl-CoA desaturase)
- ASPH (aspartate beta-hydroxylase)
- ACTG1 (actin gamma 1)
- TMSB10 (thymosin beta 10)
- ACSS2 (acyl-CoA synthetase short chain family member 2)
- RPS3 (ribosomal protein S3)
- CALM1 (calmodulin 1)
- MT2A (metallothionein 2A)
- PABPC1 (poly(A) binding protein cytoplasmic 1)
- RPL35A (ribosomal protein L35a)
- LDHA (lactate dehydrogenase A)
- SLC38A1 (solute carrier family 38 member 1)
- FTH1 (ferritin heavy chain 1)
- PGK1 (phosphoglycerate kinase 1)
- TPT1 (tumor protein, translationally-controlled 1)
- TRPS1 (transcriptional repressor GATA binding 1)
- KRT19 (keratin 19)
- ENO1 (enolase 1)
- CLTC (clathrin heavy chain)
- RIMS2 (regulating synaptic membrane exocytosis 2)
- ATP1B1 (ATPase Na+/K+ transporting subunit beta 1)
- YWHAZ (tyrosine 3-monooxygenase/tryptophan 5-monooxygenase activation protein zeta)
- LPP (LIM domain containing preferred translocation partner in lipoma)
- RARRES1 (retinoic acid receptor responder 1)
- LRRFIP1 (LRR binding FLII interacting protein 1)
- RPL12 (ribosomal protein L12)
- CCND1 (cyclin D1)
- MYL12A (myosin light chain 12A)
- LOC112694756 (uncharaterized LOC112694756)
- SET (SET nuclear proto-oncogene)
- TMSB4X (thymosin beta 4 X-linked)
- ZBTB20 (zinc finger and BTB domain containing 20)
- CEP250 (centrosomal protein 250)
- S100A9 (S100 calcium binding protein A9)
- MYL12B (myosin light chain 12B)
- S100A6 (S100 calcium binding protein A6)
- LOC102724023 (glutamine amidotransferase class 1 domain containing 3B)
- HSP90AA1 (heat shock protein 90 alpha family class A member 1)
- RPS8 (ribosomal protein S8)
- CCNI (cyclin I)
- DSTN (destrin, actin depolymerizing factor)
- NCOA6 (nuclear receptor coactivator 6)
- OSMR (oncostatin M receptor)
- RPS19 (ribosomal protein S19)
- AHNAK (AHNAK nucleoprotein)
- RPS6 (ribosomal protein S6)
- HSP90B1 (heat shock protein 90 beta family member 1)
- FTL (ferritin light chain)
- S100A14 (S100 calcium binding protein A14)
- RPL34 (ribosomal protein L34)
- TMC5 (transmembrane channel like 5)
- PRRC2C (proline rich coiled-coil 2C)
- GRB7 (growth factor receptor bound protein 7)
- NUCKS1 (nuclear casein kinase and cyclin dependent kinase substrate 1)
- RPLP1 (ribosomal protein lateral stalk subunit P1)
- LMNA (lamin A/C)
- SOX4 (SRY-box transcription factor 4)
- EIF1 (eukaryotic translation initiation factor 1)
- IL1RAPL2 (interleukin 1 receptor accessory protein like 2)
- ITGA3 (integrin subunit alpha 3)
- ANXA2 (annexin A2)
- RPS27 (ribosomal protein S27)
- PATJ (PATJ crumbs cell polarity complex component)
- ABCC3 (ATP binding cassette subfamily C member 3)
- LASP1 (LIM and SH3 protein 1)
- RPS6KA3 (ribosomal protein S6 kinase A3)
- TOM1L1 (target of myb1 like 1 membrane trafficking protein)
- BZW1 (basic leucine zipper and W2 domains 1)
- RPL8 (ribosomal protein L8)
- ERO1A (endoplasmic reticulum oxidoreductase 1 alpha)
- GNAS (GNAS complex locus)
- MIEN1 (migration and invasion enhancer 1)
- ITGA2 (integrin subunit alpha 2)
- DYNLRB1 (dynein light chain roadblock-type 1)
- RPL9 (ribosomal protein L9)
- ZNF652 (zinc finger protein 652)
- POTEF (POTE ankyrin domain family member F)
- MIPOL1 (mirror-image polydactyly 1)
- NIPSNAP2 (nipsnap homolog 2)
- NIPBL (NIPBL cohesin loading factor)
- RAB22A (RAB22A, member RAS oncogene family)
- B2M (beta-2-microglobulin)
- S100P (S100 calcium binding protein P)
- TBL1XR1 (TBL1X/Y related 1)
- SBF2 (SET binding factor 2)
- KMT5B (lysine methyltransferase 5B)
- HSPA5 (heat shock protein family A (Hsp70) member 5)
- KRT18 (keratin 18)
- RPL31 (ribosomal protein L31)
- RPL11 (ribosomal protein L11)
- JMJD1C (jumonji domain containing 1C)
- AREG (amphiregulin)
